# CPC001 HCC515 6H-cyclosporine-10.0

Organism: Homo sapiens
Source: Enrichr library LINCS L1000 Chem Pert
Set type: genes differentially expressed after treatment with a drug or compound
Resource: https://clue.io/

Up-regulated or higher (58):
- AASS (aminoadipate-semialdehyde synthase)
- ACSF2 (acyl-CoA synthetase family member 2)
- ADAM18 (ADAM metallopeptidase domain 18)
- ADCY2 (adenylate cyclase 2)
- ANK1 (ankyrin 1)
- ANP32A (acidic nuclear phosphoprotein 32 family member A)
- ANPEP (alanyl aminopeptidase, membrane)
- AP3D1 (adaptor related protein complex 3 subunit delta 1)
- APEH (acylaminoacyl-peptide hydrolase)
- ARHGAP25 (Rho GTPase activating protein 25)
- ARHGAP28 (Rho GTPase activating protein 28)
- ARHGEF6 (Rac/Cdc42 guanine nucleotide exchange factor 6)
- ASRGL1 (asparaginase and isoaspartyl peptidase 1)
- ASS1 (argininosuccinate synthase 1)
- BAP1 (BRCA1 associated deubiquitinase 1)
- BCL6 (BCL6 transcription repressor)
- BTF3P11 (basic transcription factor 3 pseudogene 11)
- C2CD5 (C2 calcium dependent domain containing 5)
- C2orf68 (chromosome 2 open reading frame 68)
- C5 (complement C5)
- CALU (calumenin)
- CBLL1 (Cbl proto-oncogene like 1)
- CCDC81 (coiled-coil domain containing 81)
- CCL25 (C-C motif chemokine ligand 25)
- CD33 (CD33 molecule)
- CDH3 (cadherin 3)
- CDHR1 (cadherin related family member 1)
- CEP76 (centrosomal protein 76)
- CTDSP1 (CTD small phosphatase 1)
- DCAF10 (DDB1 and CUL4 associated factor 10)
- DCUN1D4 (defective in cullin neddylation 1 domain containing 4)
- DLGAP2 (DLG associated protein 2)
- EDEM3 (ER degradation enhancing alpha-mannosidase like protein 3)
- EEF1D (eukaryotic translation elongation factor 1 delta)
- EIF3M (eukaryotic translation initiation factor 3 subunit M)
- EPOR (erythropoietin receptor)
- FAM20B (FAM20B glycosaminoglycan xylosylkinase)
- FBXL12 (F-box and leucine rich repeat protein 12)
- GPER1 (G protein-coupled estrogen receptor 1)
- HBB (hemoglobin subunit beta)
- HFE (homeostatic iron regulator)
- HTR3A (5-hydroxytryptamine receptor 3A)
- HTRA1 (HtrA serine peptidase 1)
- JUN (Jun proto-oncogene, AP-1 transcription factor subunit)
- KLK13 (kallikrein related peptidase 13)
- MCOLN1 (mucolipin TRP cation channel 1)
- NALF2 (NALCN channel auxiliary factor 2)
- POLE2 (DNA polymerase epsilon 2, accessory subunit)
- PRKAR1A (protein kinase cAMP-dependent type I regulatory subunit alpha)
- PTK2B (protein tyrosine kinase 2 beta)
- RASGRF1 (Ras protein specific guanine nucleotide releasing factor 1)
- SMC1A (structural maintenance of chromosomes 1A)
- TCERG1 (transcription elongation regulator 1)
- TRIM13 (tripartite motif containing 13)
- ZNF93 (zinc finger protein 93)
- ZNHIT1 (zinc finger HIT-type containing 1)
- ZPBP (zona pellucida binding protein)
- ZRSR2 (zinc finger CCCH-type, RNA binding motif and serine/arginine rich 2)

Down-regulated or lower (63):
ABI2, AFF1, AGER, ALDH9A1, ALDOA, APP, ATRX, AURKA, BLCAP, CACYBP, CCL5, CDKL3, CENPC, CFLAR, CHAC1, CLEC1B, CLIP1, COL2A1, CYTH1, DDX10, DPF2, EFCAB14, EHMT1, EIF4EBP1, EML3,
EVX1, H4C4, HAT1, IDH1, IDH2, ITIH4, KDELR2, KIAA0509, KIAA0513, KNG1, LOXL3, MARCKS, MELK, NOX1, NRIP2, NRIP3, NUDT21, OR10J1, OXA1L, PPP1R14B, PROM1, PVALB, PVR, SATB1, SPAG7,
TDRD3, TGM2, TPI1, XBP1, ZNF148, ZNF821, ZNF83, ZSCAN18, ZSCAN2, ZWILCH, ZWINT, ZXDB, ZXDC
